# Clobetasol propionate_SW 1088

Organism: Homo sapiens
Source: Harmonizome dataset Tahoe Therapeutics Tahoe 100M Perturbation Atlas
Set type: drug perturbation
Association: gene-drug perturbation associations by differential expression of gene following drug perturbation
Measurement: gene expression by RNA-seq

Clobetasol propionate perturbation in SW 1088 cell line (Tahoe Therapeutics)

Increased expression (100):
- COL6A3 (collagen type VI alpha 3 chain)
- FAM13A (family with sequence similarity 13 member A)
- MT2A (metallothionein 2A)
- ERRFI1 (ERBB receptor feedback inhibitor 1)
- HIP1 (huntingtin interacting protein 1)
- FTH1 (ferritin heavy chain 1)
- IGFBP3 (insulin like growth factor binding protein 3)
- MT1X (metallothionein 1X)
- HMGA2 (high mobility group AT-hook 2)
- PRELID2 (PRELI domain containing 2)
- CALD1 (caldesmon 1)
- MAP1B (microtubule associated protein 1B)
- ABLIM3 (actin binding LIM protein family member 3)
- LOX (lysyl oxidase)
- HIF1A (hypoxia inducible factor 1 subunit alpha)
- CXCL8 (C-X-C motif chemokine ligand 8)
- FN1 (fibronectin 1)
- SSBP2 (single stranded DNA binding protein 2)
- ARRDC3 (arrestin domain containing 3)
- AKAP9 (A-kinase anchoring protein 9)
- AVL9 (AVL9 cell migration associated)
- SERPINE1 (serpin family E member 1)
- SOD2 (superoxide dismutase 2)
- IL6 (interleukin 6)
- GBE1 (1,4-alpha-glucan branching enzyme 1)
- ZMYND8 (zinc finger MYND-type containing 8)
- PID1 (phosphotyrosine interaction domain containing 1)
- HIPK2 (homeodomain interacting protein kinase 2)
- IL6ST (interleukin 6 cytokine family signal transducer)
- UBC (ubiquitin C)
- GLUL (glutamate-ammonia ligase)
- MBD5 (methyl-CpG binding domain protein 5)
- MMAB (metabolism of cobalamin associated B)
- COL5A2 (collagen type V alpha 2 chain)
- FKBP5 (FKBP prolyl isomerase 5)
- MBNL2 (muscleblind like splicing regulator 2)
- P4HA1 (prolyl 4-hydroxylase subunit alpha 1)
- MT1E (metallothionein 1E)
- RAB8B (RAB8B, member RAS oncogene family)
- AHNAK (AHNAK nucleoprotein)
- CAND1 (cullin associated and neddylation dissociated 1)
- PHLDB2 (pleckstrin homology like domain family B member 2)
- ESYT2 (extended synaptotagmin 2)
- MYOF (myoferlin)
- SKIC3 (SKI3 subunit of superkiller complex)
- ZCCHC7 (zinc finger CCHC-type containing 7)
- ANLN (anillin, actin binding protein)
- PAG1 (phosphoprotein membrane anchor with glycosphingolipid microdomains 1)
- ITGA5 (integrin subunit alpha 5)
- TANK (TRAF family member associated NFKB activator)
- TOP2A (DNA topoisomerase II alpha)
- POLK (DNA polymerase kappa)
- DNAJC5 (DnaJ heat shock protein family (Hsp40) member C5)
- PDE4D (phosphodiesterase 4D)
- SH3RF3 (SH3 domain containing ring finger 3)
- TNIP1 (TNFAIP3 interacting protein 1)
- TNS3 (tensin 3)
- RNF220 (ring finger protein 220)
- IL1R1 (interleukin 1 receptor type 1)
- BIRC3 (baculoviral IAP repeat containing 3)
- SNX13 (sorting nexin 13)
- HNRNPDL (heterogeneous nuclear ribonucleoprotein D like)
- ROS1 (ROS proto-oncogene 1, receptor tyrosine kinase)
- DSCAM (DS cell adhesion molecule)
- PIK3R1 (phosphoinositide-3-kinase regulatory subunit 1)
- ZNF148 (zinc finger protein 148)
- WDFY3 (WD repeat and FYVE domain containing 3)
- CCDC14 (coiled-coil domain containing 14)
- CDC27 (cell division cycle 27)
- ACSL1 (acyl-CoA synthetase long chain family member 1)
- PUM1 (pumilio RNA binding family member 1)
- SAMD4A (sterile alpha motif domain containing 4A)
- ITGB3 (integrin subunit beta 3)
- PDZD2 (PDZ domain containing 2)
- CAV1 (caveolin 1)
- ABL2 (ABL proto-oncogene 2, non-receptor tyrosine kinase)
- TSC22D3 (TSC22 domain family member 3)
- PHC3 (polyhomeotic homolog 3)
- UTY (ubiquitously transcribed tetratricopeptide repeat containing, Y-linked)
- NCK1 (NCK adaptor protein 1)
- DDX60 (DExD/H-box helicase 60)
- METTL15 (methyltransferase 15, mitochondrial 12S rRNA N4-cytidine)
- PTBP2 (polypyrimidine tract binding protein 2)
- UGP2 (UDP-glucose pyrophosphorylase 2)
- SND1 (staphylococcal nuclease and tudor domain containing 1)
- PGM3 (phosphoglucomutase 3)
- ZNF451 (zinc finger protein 451)
- RBM39 (RNA binding motif protein 39)
- ZBTB20 (zinc finger and BTB domain containing 20)
- LYSMD3 (LysM domain containing 3)
- PHF3 (PHD finger protein 3)
- RASAL2 (RAS protein activator like 2)
- MPZ (myelin protein zero)
- LAMB1 (laminin subunit beta 1)
- ZBTB16 (zinc finger and BTB domain containing 16)
- DEPP1 (DEPP autophagy regulator 1)
- FOSL1 (FOS like 1, AP-1 transcription factor subunit)
- FHIP1A (FHF complex subunit HOOK interacting protein 1A)
- SMAD4 (SMAD family member 4)
- HNRNPA2B1 (heterogeneous nuclear ribonucleoprotein A2/B1)

Decreased expression (100):
HSP90B1, VIM, GAPDH, TMSB10, HSPA5, HLA-B, TIMP3, PTMA, FTL, TPT1, TMEM158, NAMPT, RPL37, RPL35A, PSD3, LGALS1, RRBP1, VDAC1, COL1A1, EXT1, TGFBI, SERPINE2, ENO1, RALY, DPYD,
KCNMA1, RPL37A, NDRG1, WSB1, GNAS, MACF1, CDH13, RABGEF1, RPLP1, SLC25A37, KMT2C, CAP1, RPL34, CLIP2, CAVIN1, KTN1, GCC2, RPS3, SPDYA, COL1A2, CADM1, ASPH, VMP1, KHDRBS1, SMURF1,
TPM4, ADM, COL6A2, P4HA2, RPS23, HLA-C, TM4SF1, RPL31, CD44, CDK6, RPS8, TRPC4AP, STAU1, HM13, PTPN12, FBXO11, CAPN2, ZC3HAV1, NAP1L1, COPB1, LUC7L3, DSTN, RPL23, COL6A1, ZFAND3,
EGR1, LMNA, PSMA7, PDE10A, ANKRD12, RPL15, ENO2, PGK1, FMNL2, QKI, RPS6, SBF2, PTP4A2, MKLN1, ERO1A, ARIH1, SEMA3A, MYO9B, RPLP2, S100A10, TAS2R14, PAFAH1B1, SQSTM1, EIF1, CSNK1A1
